# BRD-K63030320

Organism: Homo sapiens
Source: Harmonizome dataset LINCS L1000 CMAP Chemical Perturbation Consensus Signatures
Set type: small molecule perturbation
Association: gene-small molecule associations by differential expression of gene following small molecule perturbation
Measurement: gene expression by L1000 assay

Increased expression (191):
ADAMTSL2, DNMBP, ARHGEF40, COLGALT2, EMP3, ACACB, STX2, GUCY2D, FABP3, ZNF385D, FAM215A, ALX3, RHOF, DXO, ALOX12B, ADGRE5, TTLL5, GPD1, NLGN3, NOLC1, COL9A3, MT1X, TNMD, IL36R, MAP2K6,
ANK2, RXRG, FZD2, CRX, ESRRB, BLVRA, CXCL14, NOS2, SLC2A6, RTL8C, CHST11, WNT1, GPC3, ATP6V0E2, ESPN, DRD3, GLB1, NME4, SLC6A7, ANGPTL7, NEUROG1, TIMP4, LTBP4, GRB10, TEX261,
CIDEC, ITGA7, LEP, HYDIN, S1PR2, LITAF, GAS2L1, ECI2, RIPOR1, ACLY, PIWIL2, GRAP2, PTPRZ1, IGFBP6, MUTYH, CABP2, MRGBP, CALML3, KCNQ2, VPS37B, MMS19, AFF3, BFSP1, NTN3, NCK2,
MAP1B, CMA1, STAT3, TRIOBP, ETV3, HOXB8, MATN4, ASAP3, EMILIN2, CTNS, SLC29A1, DPY19L1, CCNJL, PLOD1, DIO3, COL13A1, TCP10L3, PXDC1, SSTR5, GRIK1, GNS, VSX1, P2RX6, RND2, FER,
SLC13A2, CRYBB1, DPEP2, HTR7P1, MAP4K4, RTCB, BTNL3, PDE11A, PCOLCE2, SLC1A7, PDLIM1, IGFALS, ACKR1, PMP22, DENND2A, ACACA, ALG3, OSBPL7, STK39, BEX3, ARMCX3, CRACDL, USP49, NREP, RNFT2,
PPY2P, LDLR, GDNF, FOXC2, PREB, PIGR, SAP30BP, SOX9, BACE2, TMEM184B, CRIP1, TSPO, PCYT1B, CACNA1F, SNTG2, RBM28, NMB, MFAP4, CITED1, ANKFY1, LMAN2L, BCKDK, CIB2, ADIPOQ, ACHE,
OGFOD1, FOXD2, ACADS, TRO, STK32B, BLVRB, ENAH, FCGRT, G6PC3, FCMR, PYGO1, SHH, FOXD1, NGF, PSMC3IP, KRT1, TTC19, LYPLA2, NDUFS2, TRIM9, AQP3, EPCIP, GPX3, GBA1LP, POMC,
ENTREP3, OTUD7B, SLC4A2, TCIRG1, LILRP2, TUBB2B, VSTM4, FHOD1, ATP4A, TPSAB1, GGCX, TATDN2, GRWD1, LBX1, ZZEF1, ANO2

Decreased expression (214):
HSP90B2P, STK25, ITGB5, ST6GALNAC5, RAB2A, EED, MTDH, CXCL10, GRHL2, SAMD9, GAD2, DLGAP2, MICU2, ETS2, RNF6, AKAP11, SHANK2, SPAG1, KRT23, CHST4, LAT2, YTHDF3, ZNF350, OVGP1, STK38L,
CNOT6, SLC38A2, PSG4, RIMBP2, GUCY1B1, PTGS1, CHST1, NT5E, EIF3M, UBE2W, PLSCR1, RNF139, WIPF2, TMPRSS4, PASK, ABI1, CACNG3, SLFN12, ANKRD12, CCDC7, FRMD4B, RAP1A, DUSP11, CLDN10, CXCL9,
N4BP1, PSG6, UFL1, PMAIP1, DMD, OBI1, PSG2, THOC7, AHR, KLK8, GPNMB, MRPL44, TDO2, PLCB1, MUC16, SIPA1L1, DUSP4, ANKRD46, NOL4, PSMG2, COPS5, PDE4DIP, CYP2E1, GCH1, GMNN,
RPL27, ANKRD6, LIG4, TFAP2A, GCLC, C2CD2L, PCLAF, MFF, AASDHPPT, RSAD2, S100A14, PPP2CA, FEM1B, TOGARAM1, MCM4, CHODL, SYPL1, ASRGL1, CSTF3, MEIS1, PDLIM3, CD14, SLC38A1, NKRF, CBR1,
CDH13, GPR6, ZNF443, RPS6KA5, CP, HPS5, GM2A, STX1A, MAB21L4, ATP6V1B1, EMX2, WT1, DERL1, OR2S2, NUSAP1, SMC3, ZBED2, EHF, API5, DYNC1LI1, WRAP73, ACRV1, ZNF415, TSG101, SDS,
MED4, STXBP3, RPS7, ACTL6B, CCNG2, NDUFA5, LECT2, PRRC1, DEFB1, CD46, FARP2, RAD21, ZNF195, TYW2, IFIH1, DDX60, APOM, NIPBL, RTP4, IL15RA, COPB1, STOM, APOBEC3G, TMEM47, KLK6,
PIK3R4, RB1CC1, PDLIM5, ESRRA, BSN, EMC2, TAF2, FTH1, RFK, RPP38, HSD17B12, SULF1, FBXO34, RBM4B, PCNA, NAA50, CSPP1, ARMC1, MYCBP2, PTPN3, ARPC2, AMBRA1, SCN3B, TCAF1, ZNF507,
RAD23B, GBP1, ZNF451, GNB5, TMOD1, NTSR2, FMR1, BTBD8, PPP1R7, PLEK, BECN1, IRAG2, MUC5B, MEST, RUNDC3A, IL4R, SAR1B, MTMR6, SLC9A8, KIF3A, RECQL, HTR1E, PSMA4, STK17B, LNPEP,
TLE4, CACNA1D, HSPB3, DEPDC1, OLR1, IL15, MED23, SP4, ETFA, CCL8, RBM7, KBTBD4, WASL, ID4
